# CPC013 MCF7 24H-c1386-10.0

Organism: Homo sapiens
Source: Enrichr library LINCS L1000 Chem Pert
Set type: genes differentially expressed after treatment with a drug or compound
Resource: https://clue.io/

Up-regulated or higher (70):
SGF29, ZSCAN12, CRYZ, ZNF839, BAIAP2, COL2A1, ANXA11, NSUN5P1, NTRK2, ZNF93, OTOF, TMT1A, ZP2, MBNL1, BMP10, HOXA10, CUX2, SLC26A1, ASMTL-AS1, EIF5A, CDX4, PROS1, CENPS, POLR1HASP, MAP2K6,
ATP2A3, CEP104, PRKCD, HROB, PPARD, OPRM1, CAND1, LDB3, FAM234B, NRG1, FAM149B1, ZNF443, BAHCC1, COL4A1, TFDP1, ARHGEF10, ZYX, BTF3, RPN1, HSBP1, OLFML2B, BCLAF1, DMWD, ACAD8, GPRASP3,
CCDC170, OXCT1, INPP4B, IL16, LAMB4, NQO2, DRAM1, PPP2R3C, KLHL21, ZNF84, EPOR, ADRA1A, PIGB, CHRNA4, ADA, ZPBP, CARS2, EZR, HLA-DRA, EPHA7

Down-regulated or lower (109):
ABCG1 ACOX3 ACTB ACVR1 AGK ALDH3B1 ALDOA ALDOC AMD1 ANKRD12 ANKRD2 ANXA3 APBA3 ARHGAP35 ARL1 ASPH ASS1 ATN1 ATP2A3 ATP2C1 ATP6AP2 AUP1 BBLN BCAR3 CALCRL
CAPN3 CAPRIN1 CASKIN2 CD3G CD4 CDC16 CDK16 CDK4 CDKN1A CES3 CHTOP CLEC16A CLEC1B CLTC CNOT4 COMT DECR1 DHX9 DICER1 DMPK DUSP3 E2F4 EEF1D EXOC2 FKBPL
FLNA FLT1 FMO2 FN1 FOLH1 FRMPD1 GAR1 GART GATA4 GPD2 GPX1 GRIN1 HARS1 HAUS7 HK2 HUS1 INF2 ING1 IQGAP1 IRF5 ITGA2 IVNS1ABP KIAA0894 KIF14 KRIT1
LAGE3 LBR LHCGR LLPH LSR MAGOHB MNAT1 MOG MVB12B MYL9 NALF2 NPHP4 NRP1 P2RY13 PATJ PGGHG PKLR PTMA RBM15B RHOV RTN3 SYPL1 TACC2 TCF12 TM9SF3
TMCO1 TMEM109 TMEM267 TOPBP1 TP53BP2 TSPAN3 WASF3 ZNF132 ZNF586
